BRD-A05680309_MLS-0390982_A549_6.0_h_10.0_um
Homo sapiens, Harmonizome dataset LINCS L1000 CMAP Signatures of Differentially Expressed Genes for Small Molecules

Set type: small molecule perturbation
Association: gene-small molecule associations by differential expression of gene following small molecule perturbation
Measurement: gene expression by L1000 assay

Increased expression (34):
TAP1, RGCC, ATF3, TAPBP, BIRC3, ROBO1, CXCL2, CXCL8, CFB, NFKB2, CXCL3, SULF1, PTX3, NFKBIA, TCIM, CPA3, VCAM1, TESK1, CCL20, RELB, CCL2, 1060P11.3, PSMB8, L1CAM, NFKBIE,
CXCL5, ERAP1, BIRC2, CXCL10, E2F5, TNFAIP3, OPTN, TNIP1, IFI27

Decreased expression (30):
CAPN3 LMO2 TGM2 TCN1 NEFL IPO13 DSP ID2 SFTPC DCN PLAAT3 GPR37 STOM KCTD12 S100A9 CYBA GADD45B FGFR3 TPD52L1 HOPX TCTA LCN2 S100A7 PTCH1 ID4
CSGALNACT1 PIK3C2B CEACAM6 GSN CD24
